# GSE206400 1 V 4 NUSINERSEN MOUSE

Organism: Mus musculus
Source: Enrichr library RummaGEO DrugPerturbations 2025
Set type: genes differentially expressed after treatment with a drug or compound
Resource: https://rummageo.com/

Up-regulated or higher (38):
Adra2a, Alpk2, Atp1a1, Cplx4, Creg1, Dnajc15, Duoxa1, Esyt1, H1f2, H2ac25, H3c1, Hddc3, Hoxd8, Hprt1, Htra2, Icmt, Kifc3, Lrpap1, Naa60, Nap1l5, Nexn, Nrip2, Ogdh, Orc5, Osbpl2,
Phaf1, Plpp4, Polr3h, Pter, Purg, Scml1, Sh3bgrl2, Slc30a3, Slc35h1, Snrpa1, Spire2, Trit1, Vps41

Down-regulated or lower (100):
Sema5a, Dok6, Sacs, Vps13c, Gucy1a2, Amtn, Tnrc6b, Hpgds, Insr, Zdhhc21, Csmd2, Erbb4, Gjb5, Bmpr2, Ncam2, Kmt2d, Kcnt2, Gria2, Pura, Unc80, Smg1, Lnpep, Szt2, Pgm5, Pcdh15,
Tcf7l2, Ro60, Nbeal1, Pdgfra, Osbpl8, Scn9a, Zfp451, Zbtb37, Epha5, Kcnh7, Syne1, Flt1, Taok1, Abcc9, Xkr4, Pcdh11x, Lrrc7, Slc16a7, Dgkh, Dmxl1, Stac3, Med12l, Chmp4c, Mdn1, Vps13a,
Higd1b, Trio, Pkd1, Rbm26, Macf1, Agrn, Snapc3, Tmem252, Fzd3, Scai, Zfp638, Pard3, Zfp329, Cpsf6, Or4d5, Rsf1, D630045J12Rik, Mtcp1, Bicd1, Ptar1, Wnk3, Rgs5, Kmt2c, Mmp16, Map3k2,
Asxl2, Samd8, Ank3, Atr, Zbtb41, Dst, Xrn1, Mdga2, Atp13a5, Cttnbp2, Ccdc88a, Tfrc, Ube3a, Pclo, Kcnh5, Nrp2, Arhgap5, Psme4, Ubn2, Hook3, Nktr, Zfhx4, Lcor, Usp24, Lrrc55

Study: GSE206400
